Set: CPC013 HCC515 6H-BRD-K68202742 (trichostatin a)-10.0
Species: Homo sapiens
Database: Enrichr library LINCS L1000 Chem Pert
Set type: genes differentially expressed after treatment with a drug or compound
Resource: https://clue.io/

Up-regulated or higher (89):
- TMEM97 (transmembrane protein 97)
- ARHGAP28 (Rho GTPase activating protein 28)
- AAGAB (alpha and gamma adaptin binding protein)
- AFF3 (ALF transcription elongation factor 3)
- PRCP (prolylcarboxypeptidase)
- PLS1 (plastin 1)
- CCNA2 (cyclin A2)
- EPS8 (EGFR pathway substrate 8, signaling adaptor)
- NREP (neuronal regeneration related protein)
- ACOX1 (acyl-CoA oxidase 1)
- CYP2A6 (cytochrome P450 family 2 subfamily A member 6)
- DST (dystonin)
- NARS1 (asparaginyl-tRNA synthetase 1)
- APBB2 (amyloid beta precursor protein binding family B member 2)
- MCOLN1 (mucolipin TRP cation channel 1)
- DBH (dopamine beta-hydroxylase)
- AIMP1 (aminoacyl tRNA synthetase complex interacting multifunctional protein 1)
- DNTTIP2 (deoxynucleotidyltransferase terminal interacting protein 2)
- PAGR1 (PAXIP1 associated glutamate rich protein 1)
- FXYD5 (FXYD domain containing ion transport regulator 5)
- ABCC8 (ATP binding cassette subfamily C member 8)
- TBKBP1 (TBK1 binding protein 1)
- EPHA3 (EPH receptor A3)
- CASQ2 (calsequestrin 2)
- IGFBP1 (insulin like growth factor binding protein 1)
- ANP32A (acidic nuclear phosphoprotein 32 family member A)
- NPY (neuropeptide Y)
- XK (X-linked Kx blood group antigen, Kell and VPS13A binding protein)
- MLLT11 (MLLT11 transcription factor 7 cofactor)
- GNG12 (G protein subunit gamma 12)
- CCND2 (cyclin D2)
- CHIT1 (chitinase 1)
- CDKN2A (cyclin dependent kinase inhibitor 2A)
- CDKL3 (cyclin dependent kinase like 3)
- HTR5A (5-hydroxytryptamine receptor 5A)
- BFSP2 (beaded filament structural protein 2)
- NPBWR2 (neuropeptides B and W receptor 2)
- C9orf40 (chromosome 9 open reading frame 40)
- ZNF586 (zinc finger protein 586)
- CA12 (carbonic anhydrase 12)
- EIF4B (eukaryotic translation initiation factor 4B)
- CLCN7 (Cl-/H+ antiporter 7)
- RENBP (renin binding protein)
- ALAS1 (5'-aminolevulinate synthase 1)
- PTPRC (protein tyrosine phosphatase receptor type C)
- POU3F2 (POU class 3 homeobox 2)
- HSPH1 (heat shock protein family H (Hsp110) member 1)
- FAM135A (family with sequence similarity 135 member A)
- CCDC59 (coiled-coil domain containing 59)
- CXCL5 (C-X-C motif chemokine ligand 5)
- GFAP (glial fibrillary acidic protein)
- STX1A (syntaxin 1A)
- IGHM (immunoglobulin heavy constant mu)
- GYG2 (glycogenin 2)
- CCKBR (cholecystokinin B receptor)
- ST3GAL6 (ST3 beta-galactoside alpha-2,3-sialyltransferase 6)
- MELK (maternal embryonic leucine zipper kinase)
- LETM1 (leucine zipper and EF-hand containing transmembrane protein 1)
- STUM (stum, mechanosensory transduction mediator homolog)
- CENPC (centromere protein C)
- RNH1 (ribonuclease/angiogenin inhibitor 1)
- EML3 (EMAP like 3)
- DICER1 (dicer 1, ribonuclease III)
- ATP6V0E1 (ATPase H+ transporting V0 subunit e1)
- ISOC1 (isochorismatase domain containing 1)
- LHFPL6 (LHFPL tetraspan subfamily member 6)
- CFAP45 (cilia and flagella associated protein 45)
- CA5BP1 (carbonic anhydrase 5B pseudogene 1)
- AGL (amylo-alpha-1,6-glucosidase and 4-alpha-glucanotransferase)
- AMACR (alpha-methylacyl-CoA racemase)
- DKC1 (dyskerin pseudouridine synthase 1)
- NR2F6 (nuclear receptor subfamily 2 group F member 6)
- EPS8L1 (EPS8 signaling adaptor L1)
- MAP3K4 (mitogen-activated protein kinase kinase kinase 4)
- ITGB3 (integrin subunit beta 3)
- AAK1 (AP2 associated kinase 1)
- DNAH3 (dynein axonemal heavy chain 3)
- C11orf71 (chromosome 11 open reading frame 71)
- GADD45A (growth arrest and DNA damage inducible alpha)
- CCNA1 (cyclin A1)
- CRH (corticotropin releasing hormone)
- HES1 (hes family bHLH transcription factor 1)
- AGRN (agrin)
- CCDC144A (coiled-coil domain containing 144A)
- CACNB2 (calcium voltage-gated channel auxiliary subunit beta 2)
- PMPCA (peptidase, mitochondrial processing subunit alpha)
- PRY (PTPN13 like Y-linked)
- HEY1 (hes related family bHLH transcription factor with YRPW motif 1)
- COCH (cochlin)

Down-regulated or lower (92):
GHITM ATP2C1 IMPDH1 PHKB SPPL2B IL12A FERMT2 ARID5B NPAS2 PRX GDI2 AKTIP ACSBG1 RFPL2 RNASEH2A SMNDC1 PLXNA1 GJD2 CISD1 GPR137 ATP6V1C1 KRT8P12 JMJD6 ATP6V0C ZNHIT2
SGF29 HEG1 ZNF232 SIKE1 NUP93 BAHCC1 FGF14 IDH2 ELAVL1 METRN SUB1 TNPO2 ZNF783 BECN1 ZNHIT3 SNAPC3 DDX3X SSTR3 PLXDC1 NQO2 FBXO11 SLC3A2 CASP6 FGA XBP1
TRPM3 BHLHE40 SPTAN1 SLC22A1 ACTR5 ZNHIT6 ZNF79 DMAC2L CLCNKB PCM1 TOX GUF1 SRC PPP1R14B ATP9A GNL2 CTNND1 CASP3 ACTR2 RERE H3C8 DNAI2 ZBTB35 B4GALT7 EYA2
SLC29A1 IL4R SH3BP5 ATP6V0A4 FRMPD4 ATP2A3 PLSCR4 PLSCR2 RPL18 SMYD3 HLA-DMA ABCD3 PPP2R3C NIPSNAP1 NOX1 SFN ABHD6
